CPC017 HT29 6H-sb 218795-10.0
Homo sapiens, Enrichr library LINCS L1000 Chem Pert

Set type: genes differentially expressed after treatment with a drug or compound
Resource: https://clue.io/

Up-regulated or higher (7):
- BBIP1 (BBSome interacting protein 1)
- AURKA (aurora kinase A)
- CCDC92 (coiled-coil domain containing 92)
- CASP6 (caspase 6)
- DNTTIP2 (deoxynucleotidyltransferase terminal interacting protein 2)
- ASMT (acetylserotonin O-methyltransferase)
- DPM2 (dolichyl-phosphate mannosyltransferase subunit 2, regulatory)

Down-regulated or lower (28):
CLEC1B DTX2 EDA2R FEZ2 GABPB1 HMOX1 HUNK IMPDH1 JMJD7 KIF15 KLHL20 KLK13 KRIT1 KRT31 LSM14A MCTP1 MPZL1 PKLR POU3F2 PPP1R14B PPWD1 QKI SMC3 TAFAZZIN TCP11L1
TEAD3 TM9SF1 ZNF83
